Organism: Homo sapiens
Source: Enrichr library LINCS L1000 Chem Pert Consensus Sigs
Set type: genes differentially expressed after treatment with a drug or compound
Resource: https://maayanlab.cloud/sigcom-lincs/#/Download

Up-regulated or higher (244):
ABCB6, ABCC4, ABCF3, ABHD4, ACVR1, ADAMTS1, ADIPOQ, AGTR1, AHNAK2, AKR1B1, AKR1B10, AKR1C1, AKR1C2, AKR1C3, ALDH3A1, ALG5, ANXA7, AP1S2, ARPP19, ATF3, ATP13A2, ATP6V1D, BAG2, BCL2A1, BIRC7,
BLMH, BMPR1B, BNC2, C1QTNF3, CALCA, CALY, CASP2, CCDC86, CCND1, CCT3, CD320, CD36, CD79B, CDC42EP4, CDR2L, CGRRF1, CHAC1, CIAO3, CILP, CISD1, CLC, CLEC2B, CNOT7, COL16A1, COL3A1,
COL4A5, COL4A6, COL5A1, COL6A2, COPS5, CPA3, CPB1, CTSZ, CXCL1, CXCL2, CXCL3, CXCL8, DAXX, DCLK1, DEPP1, DICER1, DIO2, DNAJA2, DNM1, DNTTIP2, DSC1, ECD, EIF1AY, EIF5A, ELAC2,
EPHX1, EREG, ERH, FABP4, FABP5, FBXL5, FCER1A, FOSL1, FUT8, G0S2, G3BP1, GABRE, GASK1B, GBP1, GCLM, GEM, GLG1, GNG11, GTF2IRD1, GULP1, HMOX1, HSPH1, HTR3A, ICAM2, IDE,
IFI16, IFI44, IFRD1, IFRD2, IGHMBP2, IL13RA2, IL1RN, IL6, IPO5, ITGB1BP1, JMJD6, KCNE4, KDM5D, KLF2, KPNA3, KPNB1, KRT15, KYNU, LCE2B, LGALS3BP, LGALS8, LOX, LOXL2, LPAR1, LRIG1,
LRRC15, LTF, MALL, MAP1B, MAP7D1, MCUR1, ME1, MEOX1, MFAP2, MFAP4, MLF1, MLLT11, MNAT1, MNDA, MOK, MRPS30, MS4A1, MTUS1, MYC, NEDD4, NGDN, NID1, NPC1, NQO1, NR1D2,
NRIP3, NRN1, NUMB, NVL, PAK1, PALMD, PARP2, PCID2, PCOLCE, PDCD10, PDGFD, PDGFRL, PDHX, PDPK1, PENK, PFN2, PGC, PGD, PGGHG, PI3, PIK3R3, PIP, PIR, PITRM1, PLAAT3,
PLIN1, PLPP2, PLXNC1, PMP22, POPDC3, PPBP, PPP1R13B, PRMT5, PROS1, PSEN1, PSMB2, PSMC4, PSMD10, PSMD12, PSMD13, QDPR, RAB11FIP5, RAC2, RCAN1, REC8, RGS4, RGS5, RIT1, RNF111, RNPS1,
RPF1, RRP12, S100A7, SCG2, SERPINB2, SHOX2, SIRT3, SLC25A46, SLC38A6, SLC7A11, SNAPC1, SPARC, SPART, SPEN, SQSTM1, SRC, SRPX2, STC2, STEAP1, STUB1, SUPT16H, TGFB1I1, THBD, TLR4, TM4SF1,
TNFAIP2, TNFAIP6, TOP2A, TUBB2A, TUFM, TWIST1, TXNDC9, TXNRD1, UBA6, UBR4, UCHL1, UPP1, WASF1, ZBTB38, ZMPSTE24, ZNF266, ZNF410, ZNF586, ZSCAN18

Down-regulated or lower (247):
GALNT3, PDGFC, SLC2A10, MAMLD1, CALM3, XYLT1, PAPSS2, TSC22D1, CITED2, ARNT2, SCD, IL17RB, INAVA, SOX4, HSPA2, BMP7, SHROOM2, NPTX2, IER5, ATP5MG, TNFRSF21, SSH3, PKP2, MSLN, ATP8B4,
TNS3, GAP43, SATB2, MPPED2, GPM6B, ERVMER34-1, AHR, AHNAK, PLA2G2A, RNASET2, ADGRG2, CHRDL1, AQP3, GPX3, CIB1, KRT19, ANXA4, FOXG1, ALDH6A1, PTGER4, DBI, SLC24A3, QPRT, PAH, COBL,
S100A14, LITAF, GPM6A, BLNK, SLC4A4, NACC2, TOX, CP, NT5E, PDCD4, ADIRF, HPGD, GLB1L2, JAG1, PROM1, TARP, CEMIP, ABCG2, MRPS16, RAMP1, SLC38A1, L1TD1, KRT8, PYCARD, RBP1,
PNMA8A, AREG, TM9SF3, OLIG2, NRCAM, ACOT9, COL4A3, COMT, FCGBP, ISYNA1, DSTN, KIF14, TPD52L1, FEZ1, LY75, PDGFRA, DMD, ATP5MC2, CLIC3, FST, SNAP25, FDX1, FABP1, NCAN, PBLD,
ACTG2, CXCL12, DKK1, PTPRE, PPP1R3C, GAD1, MT1M, PADI2, TRIM8, EPB41L4B, SORL1, FXYD6, ID2, FGF9, EPS8, CNDP2, NDRG1, S100A10, NMU, KCNJ16, VAMP8, TSPAN7, CRYBG1, CPT1A, PRKCQ,
RGS2, SPP1, GADD45B, ASS1, SLC1A1, CAMK2N1, CDH1, TST, IFITM1, CYBA, PALLD, DDIT4, CLDN7, MT1G, ABAT, RASL11B, EDN3, IDH2, APBB2, PXMP2, VSNL1, ACAT2, CD9, MT2A, MT1E,
KRT18, NAP1L1, CHMP2A, NR2F1, TIAM1, RAB11FIP1, S100A8, ABCB1, UMOD, TOB1, LPP, PTPRO, NELL2, ANGPT1, CD200, NOTCH1, GLDC, ERMP1, DKK3, ARHGEF9, AOX1, MICB, PHLDA1, CCNG2, MT1HL1,
ADAM22, MT1H, FBP1, DUSP6, SPINT2, RARRES2, FRY, NCAM1, ZFP36L2, EEF1D, WFDC1, HSD11B2, TFPI, OLFML3, NLRP2, GREB1, ID1, FABP7, TMSB15A, RARRES1, ALDH2, BMP4, SCRG1, BRINP3, IGFBP1,
ADGRG6, NOP53, GRAMD2B, SEMA5A, MT1X, BAMBI, IRS2, THBS2, MAF, IKBKE, PLCE1, ADGRE5, CXADR, CARMIL1, METRN, ALB, DHRS2, MT1F, TAPBP, MEF2C, SMC1A, SLC25A5, NUDT4, SERINC5, IGFBP5,
MAOB, NDP, RAB29, HSPB1, CAPG, DSP, IGFBP2, FUT9, FERMT1, MAN1C1, AGR2, ITM2C, TACSTD2, MYB, NFATC3, GNA15, GNPTAB, TMT1A, ST8SIA1, CARHSP1, GPR17, GFAP

Set: Metronidazole
